# ADRB1

Organism: Homo sapiens
Source: Harmonizome dataset LINCS L1000 CMAP CRISPR Knockout Consensus Signatures
Set type: gene perturbation
Association: gene-gene associations by differential expression of gene A following perturbation of gene B
Measurement: gene expression by L1000 assay

adrenoceptor beta 1. The adrenergic receptors (subtypes alpha 1, alpha 2, beta 1, and beta 2) are a prototypic family of guanine nucleotide binding regulatory protein-coupled receptors that mediate the physiological effects of the hormone epinephrine and the neurotransmitter norepinephrine. Specific polymorphisms in this gene have been shown to affect the resting heart rate and can be involved in heart failure. [provided by RefSeq, Jul 2008] (NCBI Entrez Gene Database, 153)

Increased expression (249):
S100P, LTF, FBXO11, IRS2, RAD23B, PAN2, DLK1, CCP110, NUSAP1, GNAS, FAM120A, PCSK1, CNR1, DHCR7, PDIA3, TFF1, ROBO1, TYRP1, ZDHHC6, GOLGA8A, PRKACB, NRGN, NPR3, TIMM22, CARMIL1,
APOBEC3B, FABP7, SRSF5, MS4A6A, CD1E, GNAQ, GUCY2C, TOB1, MBOAT7, GLIPR1, CEP55, COQ2, PAQR3, SFRP1, BEX1, CPVL, PLOD2, MUC5B, PACSIN3, SOBP, MRPS2, RFK, SCD, PNISR, NEK2,
SI, REG3A, MGAM, MS4A3, TMEM158, RPS4Y1, LGR4, RNASE2, CD1D, FOXE1, HMGCS1, GALNT12, TRIM37, CKS2, PDSS2, MTARC1, NPC2, CHKA, CDC20, SCG5, PMEL, SPOCK1, COMMD8, HMGN5, DEFA5,
FOXM1, SFN, PBX1, CST3, TPSAB1, AGA, MEP1A, IFT74, MAOA, LGALS13, PLP1, CXCL3, FZD6, ADAM9, OSTM1, SSX2IP, TBL1X, F13A1, RXRA, MPO, HGSNAT, AKR7A2, ATP2A3, TRAPPC3, FCGBP,
ING2, GRIA2, EPHA4, TENT5C, HAUS3, SLC4A4, PEG3, TLK2, DCT, MAD2L1, E2F2, RAB32, TKTL1, CEBPA, BCHE, ORC1, DBF4, CENPU, CPS1, REV3L, SUCLG2, RSRP1, GINS1, SLC16A1, ERP29,
TCN1, IKBKE, HMMR, CACNB2, SNAP25, ENO2, STXBP2, RAD51C, PARM1, FGL2, PTP4A2, ANP32B, TNFAIP3, LGR5, GNA11, GCH1, CXCL1, CALML5, PTP4A1, GINS2, MEN1, PAK1, CKAP4, BCL11B, OGFRL1,
SFPQ, ADGRE1, RNASEH2B, ST3GAL6, TNFSF13B, CCNG1, SERPINE2, ERLIN2, MGAT4A, COL4A3, KIF20A, CHGB, MELK, ACP6, EIF4G1, IARS2, CTNNA2, CORO2A, CDKN3, ARL6IP1, PSIP1, POLD3, CRYBG3, AGR2, HNRNPU,
EDN3, MNS1, CGA, NFIB, NANS, FBXO5, VPS13A, ALDH9A1, FLNA, MUC2, PITX3, IFT81, FEN1, CXCL5, KLHL23, RGS10, SRRM1, PDHX, PPT1, PPFIA1, DDR2, PPA2, CA9, SLC26A3, CAPZB,
LMNB1, DHFR, TMX1, SAP30, GTPBP8, PCP4, HMGB2, CAPN3, CD163, NANOG, CHMP3, GREB1, LILRA2, ROPN1B, ADNP2, MTIF2, FOXG1, CD44, CLASRP, TNFAIP2, LRP4, CFP, INSIG1, INSR, NBPF10,
SPINK4, PAX6, S100A2, TIMELESS, OLFM4, DLG5, ENC1, HK2, CEACAM8, ICMT, YEATS4, KIF14, YME1L1, PDK3, SEC63, NTS, RYR3, ELF5, TYMS, ENTR1, DZIP1, ARGLU1, RMI1, HMGB1

Decreased expression (250):
ADIRF XPO7 PCOLCE DCN RGCC CA2 IFI27 AQP1 RARRES2 G0S2 DEFB1 CCN2 ATF3 AZGP1 ECM1 CHAC1 STC2 AREG IRF7 SPON1 DDAH2 CHST15 LCP1 CFH AMOTL2
EGR2 ZBED2 SFRP4 CRYAB TIMP3 THBS2 DAXX NT5E FLRT3 EGFL6 FABP4 ST6GAL1 KLK10 GPR137B MX1 STAT3 CXCL14 HSPB8 SEMA5A LIF LMCD1 CCNG2 AEBP1 EEF1A2 SPON2
CLIC5 IL32 CSRP2 TM4SF1 CXCL12 DEPP1 CAPG EGR3 CFI FEZ1 MXRA5 PDGFRB RAI2 RAI14 CD200 SLAMF7 GEM SPRED2 RTN2 COX7A1 CLEC3B FRMD4B JUP CYP4B1 AHNAK2
RGL1 TUBB2B ARHGAP29 ITIH5 TNS1 COL14A1 ELN PDGFRA LAMP3 IGFBP2 BCL2L1 SLC38A1 MGLL SASH1 PPP1R3C ALOX5 CLTB KLK6 PHLDA2 FSCN1 CBS PRRG1 PHLDA1 EMP1 IGFBP6
ALDH1A3 RAPGEF2 MET COL3A1 TNNT1 PIK3CA LAMB3 TUBB2A TSPAN3 BGN EFHD1 PFKFB3 THBD PXDN RCAN1 ADAMTS1 SYNE3 ASNS MME KIAA0040 TNFAIP6 HBD MEF2C FMOD GRB7
CFB GPER1 SLC1A1 STK10 EPHA2 KCNS3 SERPING1 LHFPL6 ID4 NNMT ETS2 INHBA ASPN TES AHR TSPAN13 EPS8L1 TFPI SCGB2A1 GUSBP3 RFTN1 PTN ZFPM2 COL5A1 HILPDA
ECM2 APOD TPST2 CTSK TPM2 BLNK CRABP2 GJA1 ACTA2 CCL4 ZMAT3 ARMCX2 INPP4B FBLN2 EPS8L2 AKR1C2 CDK14 FAXDC2 ADO TAP1 STX4 IDH2 LUM ADAM10 CEMIP
MN1 COLEC12 IGF1 KLK11 ERG OSBPL3 LAT2 BBOX1 FLNC PTPRE ZCCHC24 CXCL10 SYNGR3 ISLR MYH10 HMGA1 RNF167 SNCG DNAJB2 TGM2 GZMB HTRA2 ZBTB16 GUCY1A1 SELL
RPS6KA2 RHOD ICAM1 CD248 PPP1R16B DCHS1 NOS3 C14orf132 JPT1 ACP5 GPX3 FGF13 MYLK TSPAN7 NPIPB3 SLC43A3 ADGRE5 A2M HSPA1A HOPX BTF3P11 JCAD TMEM47 PLXNB2 BLVRB
PSMB9 SNAI2 MAN1A1 MMP9 TGFB3 CDH11 FN1 CP KRT14 CAVIN3 PGGHG HMBOX1 SCUBE2 SERPINB9 FBLN5 CAV2 IL15RA LAMC2 ALAS2 IFITM2 SSBP2 MVP TGFBR3 AOPEP TMSB15A

Link: https://ncbi.nlm.nih.gov/gene/153
